Gene set: Trametinib_COLO 205
Species: Homo sapiens
Database: Harmonizome dataset Tahoe Therapeutics Tahoe 100M Perturbation Atlas
Description: Trametinib perturbation in COLO 205 cell line (Tahoe Therapeutics)
Set type: drug perturbation
Association: gene-drug perturbation associations by differential expression of gene following drug perturbation
Measurement: gene expression by RNA-seq

Increased expression (100):
- MBNL2 (muscleblind like splicing regulator 2)
- NDRG1 (N-myc downstream regulated 1)
- MUC13 (mucin 13, cell surface associated)
- GCLC (glutamate-cysteine ligase catalytic subunit)
- RNF213 (ring finger protein 213)
- DSCAM (DS cell adhesion molecule)
- OCLN (occludin)
- EPS8 (EGFR pathway substrate 8, signaling adaptor)
- GFPT1 (glutamine--fructose-6-phosphate transaminase 1)
- PDZD8 (PDZ domain containing 8)
- ELOF1 (elongation factor 1)
- DST (dystonin)
- ATP10B (ATPase phospholipid transporting 10B (putative))
- SPTBN1 (spectrin beta, non-erythrocytic 1)
- GBP2 (guanylate binding protein 2)
- PHACTR4 (phosphatase and actin regulator 4)
- KIF16B (kinesin family member 16B)
- LURAP1L (leucine rich adaptor protein 1 like)
- MLPH (melanophilin)
- TRIM2 (tripartite motif containing 2)
- MTUS1 (microtubule associated scaffold protein 1)
- HKDC1 (hexokinase domain containing 1)
- NEBL (nebulette)
- DPP4 (dipeptidyl peptidase 4)
- KLF5 (KLF transcription factor 5)
- NPEPPS (aminopeptidase puromycin sensitive)
- GOLGA2 (golgin A2)
- SERINC5 (serine incorporator 5)
- FHL2 (four and a half LIM domains 2)
- CREB3L2 (cAMP responsive element binding protein 3 like 2)
- TUFT1 (tuftelin 1)
- ELF3 (E74 like ETS transcription factor 3)
- FRK (fyn related Src family tyrosine kinase)
- PHF3 (PHD finger protein 3)
- GALNT15 (polypeptide N-acetylgalactosaminyltransferase 15)
- CDHR2 (cadherin related family member 2)
- MUC20 (mucin 20, cell surface associated)
- EEF2 (eukaryotic translation elongation factor 2)
- MYO1E (myosin IE)
- APOL2 (apolipoprotein L2)
- TMC5 (transmembrane channel like 5)
- ARHGEF10L (Rho guanine nucleotide exchange factor 10 like)
- USP12 (ubiquitin specific peptidase 12)
- CGN (cingulin)
- MYO5B (myosin VB)
- FNBP4 (formin binding protein 4)
- CLOCK (clock circadian regulator)
- SPATS2L (spermatogenesis associated serine rich 2 like)
- RPAIN (RPA interacting protein)
- NFE2L1 (NFE2 like bZIP transcription factor 1)
- DUSP10 (dual specificity phosphatase 10)
- RAB6A (RAB6A, member RAS oncogene family)
- RPL3 (ribosomal protein L3)
- JMY (junction mediating and regulatory protein, p53 cofactor)
- VEGFA (vascular endothelial growth factor A)
- TSPYL2 (TSPY like 2)
- UBL3 (ubiquitin like 3)
- HDLBP (high density lipoprotein binding protein)
- TMEM51 (transmembrane protein 51)
- SEMA3C (semaphorin 3C)
- FNIP2 (folliculin interacting protein 2)
- TSPAN3 (tetraspanin 3)
- SUPT5H (SPT5 homolog, DSIF elongation factor subunit)
- RBM47 (RNA binding motif protein 47)
- FZR1 (fizzy and cell division cycle 20 related 1)
- DAND5 (DAN domain BMP antagonist family member 5)
- AARS1 (alanyl-tRNA synthetase 1)
- CDKN2A (cyclin dependent kinase inhibitor 2A)
- ERBB3 (erb-b2 receptor tyrosine kinase 3)
- PPP1R15A (protein phosphatase 1 regulatory subunit 15A)
- SLC3A2 (solute carrier family 3 member 2)
- PIP5K1B (phosphatidylinositol-4-phosphate 5-kinase type 1 beta)
- ATF3 (activating transcription factor 3)
- GOLGA3 (golgin A3)
- IGFBP3 (insulin like growth factor binding protein 3)
- BNIP5 (BCL2 interacting protein 5)
- PDCD4 (programmed cell death 4)
- PNPLA7 (patatin like domain 7, lysophospholipase)
- XPOT (exportin for tRNA)
- TENT5A (terminal nucleotidyltransferase 5A)
- ARFGAP1 (ARF GTPase activating protein 1)
- GIGYF2 (GRB10 interacting GYF protein 2)
- HERPUD1 (homocysteine inducible ER protein with ubiquitin like domain 1)
- RASSF6 (Ras association domain family member 6)
- IFIT1 (interferon induced protein with tetratricopeptide repeats 1)
- TRIM31 (tripartite motif containing 31)
- MACC1 (MET transcriptional regulator MACC1)
- CLCN3 (Cl-/H+ antiporter 3)
- EXPH5 (exophilin 5)
- UGDH (UDP-glucose 6-dehydrogenase)
- CFB (complement factor B)
- KAZN (kazrin, periplakin interacting protein)
- CLIP1 (CAP-Gly domain containing linker protein 1)
- CDK5RAP3 (CDK5 regulatory subunit associated protein 3)
- MAP4K3 (mitogen-activated protein kinase kinase kinase kinase 3)
- MYH9 (myosin heavy chain 9)
- RBM33 (RNA binding motif protein 33)
- PALLD (palladin, cytoskeletal associated protein)
- PPP1R3B (protein phosphatase 1 regulatory subunit 3B)
- TMED2 (transmembrane p24 trafficking protein 2)

Decreased expression (100):
CHST11 EGR1 ANXA2 GMDS ITGA6 CYP3A5 PRKCA HCN1 GAPDH B2M TPT1 RUNX1 LCN2 ARHGAP26 AREG ZMYND8 EFNB2 PKM ASPH LRCH1 STAT1 PTMA PERP EPSTI1 DNAJC15
INTS6 HSP90B1 LOC102724023 MSI2 RAB7A YWHAZ C6orf132 MAML2 STS LYZ MEIS2 EZR ANKRD10 EPHB2 CTNNB1 SYNE2 ABHD2 MAP7 MAP3K5 LAMA4 TXNIP SHB IFI6 ATP11A HLA-B
IFI27 NF1 FOS MCTP1 NCKAP5 SDC4 ABLIM1 PHLDA1 PTBP3 TMSB10 NPSR1 ERBIN TRERF1 SLC12A2 RHOBTB3 ENO1 PTPN12 BAIAP2L1 S100A10 PLSCR1 TM4SF19 SPRED2 RIGI ZSWIM6 SPRED1
ERRFI1 SEMA4B MCL1 SP100 IRS2 ATP1B1 PDIA3 VCL S100A6 SMAD3 RPL35A TSHZ2 POTEF PTK2 TNS4 SQSTM1 SERPINB1 CCNL1 PATJ SORBS1 TNFRSF10B FNDC3B PARD3 SLC38A1 CD46
